7d NPAA
Rattus norvegicus, Enrichr library TG GATES 2020

Set type: genes differentially expressed in rat or human cells and tissues after a compound
Resource: https://toxico.nibiohn.go.jp/english/

Genes (186):
Abcc3, Abhd3, Acot2, Acsm2, Acsm5, Acss2, Adam15, Adgrg2, Adh1c, Adh4, Adora1, Aen, Ahsp, Aig1, Akr1b7, Alas2, Aldh1a1, Aldh1a7, Alox15, Ankrd44, Apoa4, Atg10, Bcl3, Bdh2, Bpgm,
Ca2, Cd14, Cd3e, Cdr2, Cep70, Chd1l, Chek1, Cib2, Cited2, Clybl, Coro1a, Coro2a, Cpb1, Crat, Crem, Crot, Crybg2, Cxcl9, Cyb561, Cybb, Cyfip2, Cyp2d4, Cyp3a18, Cyp3a2, Cyp4a1,
Cyp4a3, Cyp51, Dact2, Decr1, Dnajb9, DSG1A, Ech1, Eci1, Ehhadh, Lbp, Fads2, Fbxo46, Fitm2, Fmo5, Fnip2, Foxh1, Fstl1, Gas6, Glyatl2, Gpr68, Gsta3, Gucy1b2, Gulo, Gyg1, Hbb-b1, Hdc,
Hemgn, Hsd17b2, Hyal3, Id2, Impa2, Iqcc, Isg20, Itgae, Klrg1, Leng8, Lgals3, Lima1, Lmo7, LOC100911030, LOC100912449, Lox, Lpar6, Lrat, Ltbp4, Lyl1, Map1lc3a, Mertk, Mis18a, Mmp2, Mocos,
Mpg, Msl3l2, Mup4l1, MUP8, Myo5c, Nkiras1, Nox4, Nr1d1, Nr1d2, Nrep, Nrg1, Obp3, Olr59, Omd, Paqr9, Pklr, Plaat1, Plaat3, Pmepa1, Pou6f1, Ppp2r1b, Prelid2, Prkcb, Prlr, Prtg,
Prxl2b, Psmb10, Pter, Pxmp4, R3hdm2, Rab30, Rcan2, Rex1bd, RGD1564480, Rhd, Rhof, Rnf152, Rtn4, S100a8, S100a9, Sall1, Saxo6, Serpinb1a, Slc13a4, Slc17a3, Slc22a8, Slc25a15, Slc29a1, Slc43a1, Slc46a1,
Slc4a1, Slc4a4, Slc6a6, Slco3a1, Smad7, Sparcl1, Spin2b, Spink1, Srsf1, Ssr3, Stac3, Stfa2l2, Sult2a2, Sult2a6, Sult2b1, Sys1, Tab3, Tcf7l1, Tle3, Tm7sf2, Tmbim7, Tnfsf13, Tomt, Tor3a, TRBV29,
Ubash3a, Ugt2b34, Ugt2b34l1, Unc5cl, Uros, Vars2, Vnn1, Wfdc21, Zdhhc2, Zdhhc23
